# LJP006 BT20 24H-AZD-7762-0.37

Organism: Homo sapiens
Source: Enrichr library LINCS L1000 Chem Pert
Set type: genes differentially expressed after treatment with a drug or compound
Resource: https://clue.io/

Up-regulated or higher (51):
COXFA4L2 SPARCL1 ENDOD1 CHI3L1 JUNB ENPP2 CTH EDNRA H2BC21 GNAS CA12 PPIF HBEGF ATP1B1 NFKBIA SNHG32 CDH11 SLC39A14 F13A1 DNAJB9 SIK1 PTGER3 RUBCNL MAPKAPK2 RGCC
LHFPL6 ARG1 EGR3 CSRP1 GCH1 SERPINB9 NR4A1 NR4A2 DUSP5 HSPA2 RELB COL3A1 KLF2 SELENOP TUBB2A PRTN3 RGS2 KCNE4 ICAM1 INHBB CCND3 FOSL2 H2BC5 TMEM176B GADD45A
PEG3

Down-regulated or lower (43):
ACTG2, ALDH1A2, ANXA1, ANXA4, ARL4C, ASRGL1, ATP9A, CCND2, CD52, CRYBG1, CTBP2, DKK3, ELF3, EPCAM, GATA3, GNG11, GREM1, HMG20B, IGLV2-23, IL7R, ITGB6, JCHAIN, KRT18, LGALS1, MAP7,
MLXIP, MMP7, MYH11, NQO1, NRGN, PLK1, PROM1, RARRES1, SFN, SLC3A1, SMAGP, TFPI, TM4SF1, TPM1, TRIM2, TSPO, VIM, WWTR1
